letrozole-7336
Homo sapiens, Harmonizome dataset CMAP Signatures of Differentially Expressed Genes for Small Molecules

Set type: small molecule perturbation
Association: gene-small molecule associations by differential expression of gene following small molecule perturbation
Measurement: gene expression by microarray

Increased expression (99):
PAOX, RND1, IQCK, GNG4, LRP5L, PRLR, ZHX3, MAGI2, RAD51, FUT6, PALM, HEY1, SC5D, CNKSR1, TFPI2, UROD, PXN, CYP4F12, DNAJC6, SAYSD1, TRAK1, CLCN6, ZC3H13, EPHX2, LRRFIP1,
COL1A1, LINC00115, VIPR1, PLIN2, WDTC1, NADK, CDC25A, ZCCHC24, DIO2, PLSCR3, RPL13, EZH1, FKBP1B, ERG28, HOXC8, BBS9, VEGFA, SFI1, CAND2, B9D2, ARHGDIG, RAD52, NCKAP1, AAK1, MGAT3,
PRPF18, EVA1B, PAPPA2, BMP1, CDK10, EXPH5, CCNT2, FZD7, FUT4, IFI27, SOX9, HNRNPM, ZSCAN32, SRCAP, ADAM22, MMP25, GSPT1, CACNA1H, MLLT10, TTLL5, SLC2A9, TNFRSF8, SIRT5, MAPK7, GPR3,
ZZEF1, E2F4, SMR3B, THBS3, PLCE1, TBC1D8, GON4L, PPFIBP1, NF1, CRYGC, COX4I1, MED16, ELOVL5, WWP2, SUGP1, S100A8, GNRHR, TTC28, RB1, MAGEA3, SLC35D1, CEACAM7, SMARCA1, HFE

Decreased expression (99):
SYT17, CDK5RAP2, WWC2, TNS2, SCN1B, SLC24A3, LAMA3, ZNF250, CUEDC1, GLI3, SDC3, CEMIP, ARL15, MNS1, FBXO31, HSD17B11, H2BC11, TAOK1, SH2D4A, GAREM1, H3C2, LOC100287590, NOCT, TRMT2A, FHIP2B,
RPL13P5, APBB3, LCP1, MAPK12, ENO2, SALL2, NLK, TDRD1, PRSS22, STARD13, ERN2, TRAIP, IL4R, MOSPD3, CHST10, ZCWPW1, LIN7A, PPIP5K1, SH3BGR, FZD4, TRMT13, ZSCAN31, RNF19A, ALPK1, NRSN2,
NOC4L, GTF3C5, SCAI, NBEAL2, PPP4R3B, CGA, AXIN1, CAPG, HMOX1, PHC1, NDE1, LRCH1, ETAA1, RIN2, ITGA5, TRMU, JRKL, CLCF1, NHLRC2, ARRB2, TMEM209, CEP97, CLSPN, USP5, NPFFR1,
MRNIP, GARRE1, IL15RA, BAHD1, PLEKHG6, APH1B, RPAP1, C1orf35, OR7E156P, LRRC61, HTR1E, SLC8B1, RHPN1-AS1, ANKRD36, GMEB1, GPC3, MMACHC, POLH, MAP3K2, SPIDR, MINDY1, KLHL21, KREMEN2, FKBP10
